Rapamycin_A-172
Homo sapiens, Harmonizome dataset Tahoe Therapeutics Tahoe 100M Perturbation Atlas

Rapamycin perturbation in A-172 cell line (Tahoe Therapeutics)

Set type: drug perturbation
Association: gene-drug perturbation associations by differential expression of gene following drug perturbation
Measurement: gene expression by RNA-seq

Increased expression (100):
AKAP12, PODXL, SPARC, IGFBP3, SLC39A11, PALM2AKAP2, EGFR, CSTB, PBX3, ADAMTS6, CDH13, COL5A1, IGFN1, TRIO, HDAC9, ITGA3, AHNAK2, ABL2, ANKRD11, KCNQ5, FN1, TIMP2, CYTH3, MSI2, EEF2,
FLNA, MYADM, BSG, DSPP, IGF2BP2, MSN, DOCK5, DGKG, RPS6KA2, COPA, VEGFA, PLEC, SORBS2, NCOR2, RND3, SIPA1L3, HERC4, RABGEF1, MACF1, P4HB, MYH9, L1CAM, DIP2C, CALR, ITPR3,
C1D, PPP1R15A, PRKAG2, ABI3BP, CLIP2, RASAL2, AKAP9, EFNA5, ABCA1, LRRFIP1, ASPH, LAMC1, TPM3, GOLGB1, SEPTIN9, PPARD, PLXNA2, SPIRE1, NPC1, CD109, ITGA5, ERBIN, RAB7A, OBSCN, RASSF8,
DCLK2, RAB11FIP3, ANKRD30B, EZR, TAC4, TPM4, ENO2, RNF144A, ASH1L, ETS1, COL4A1, GOLGA4, NAV1, HS3ST3A1, SASH1, FMN2, MCL1, AXL, FARP1, CRIM1, CENPF, PDLIM5, PPFIBP1, EIF3A, BTBD10

Decreased expression (100):
HSPA5, TMSB10, FBN1, DCBLD2, GAPDH, COL1A2, UBC, COL3A1, MT2A, AHNAK, CD44, STAT1, SOD2, HLA-B, PTMA, NAP1L1, GPC6, B2M, MX2, SERPINE2, DPYSL3, PARP14, STC1, SCD, NUCKS1,
KCNMA1, SQSTM1, ITGB1, IFI16, PSD3, S100A10, COL8A1, MARCKS, MEIS2, IFIH1, LDHA, ZBTB20, OGA, FNDC3B, DLG1, P4HA2, SLC8A1, PLAT, ERRFI1, SERPINE1, HLA-C, LOX, TPT1, ANKRD10, RIGI,
PRELID2, CALM1, IRF2BP2, CD99, LOXL2, SBF2, IFITM3, NHS, PLOD2, CDK6, ATP13A3, RPS24, COL5A2, ARL4C, KDM3A, ZNFX1, ARL6IP1, SDC4, THBS2, XPO1, GNAS, TDRD7, WTAP, IFITM1, SLC5A3,
HSP90AA1, GNB4, IFIT3, EIF2AK2, TNFRSF10B, TNIP1, ARL15, LRRC49, H3-3B, NPR2, YWHAQ, TMOD1, KIFAP3, MARCHF6, NAMPT, SDK1, MDM2, HLA-E, ADAR, SPDYA, GNGT1, RBMS3, TRIM56, NFKBIZ, PDE4D
